GTF2I KO MOUSE GSE48790 CREEDSID GENE 1452 DOWN
Mus musculus (genes given as human orthologs), ChEA3 benchmark signatures

Content: genes that go down after a single transcription factor is knocked out, knocked down or overexpressed (GEO study)

Genes (273):
KIF26B, H2BC4, TGFB3, PLSCR2, RASL11A, VCL, KRT8, RGS4, P4HA3, RNF128, NUAK1, MYL9, LTBP2, THBS1, KCTD10, FGL2, IGFBP3, RASSF6, PDLIM5, MTCL3, EGR2, HDAC9, CHST7, IRAG1, SRGN,
MIR22HG, MGLL, TFPI2, SAA3P, RND1, SERPINB2, FABP7, EREG, HNMT, PTCHD4, TGFB2, CHSY3, SFN, NEDD9, DUSP5, SNAI3, ADAMTS6, ADAMTSL1, ITGA8, FOS, OGN, PLCXD2, IFIH1, FOXD3, TFEC,
PLAU, NIPAL1, CCN4, CCN3, LDLR, FHL2, TNFRSF12A, EPHA3, BMPR1B, MGP, LMCD1, SOD3, ENPP1, EDN1, PWWP3B, CCDC80, LAMA1, NEXN, CDC42EP3, MAOB, EGR3, CXCL10, TLL1, MAGEA3, BCL10,
LCN2, NPAS4, ANKRD1, GASK1B, NPPB, ADGRG2, PAMR1, CNN1, ISM1, PMEPA1, MOB3A, CCN1, AVPR1A, ASB5, FAS, FGFBP1, TIMP1, AMN, PTH1R, VNN1, CUBN, MFSD2A, PRNP, CNN2, ITPRIPL2,
CRISPLD2, ACTA2, TAGLN, GPM6B, SAMD4A, HS3ST1, SFRP4, PLAUR, C2, FOXS1, IL6, TRIM47, NAB2, MFAP4, NOCT, NTF3, SERTAD1, SRF, SNX7, GREM2, ERRFI1, LTBP3, NEFM, CITED1, RBP1,
PI15, VASN, SNAI1, BMPER, BDNF, DANCR, HSPA1B, RHOJ, SVEP1, MYC, KCTD11, ISLR, ID1, BMP4, LACTB, CRIM1, IL11, SPHK1, PLXDC2, POU4F2, NTS, LBH, PRKD1, PLEKHG2, GVINP1,
ZSWIM6, DPT, TNFRSF11B, SERPINE1, ITGB8, FLT1, EGR1, SLC2A10, CPA6, TGFB1I1, EHBP1L1, IER3, LIF, PHLDB2, COL8A2, SEMA7A, EVA1A, GJB2, SNORD47, INHBA, TNC, BRINP1, ASPN, C1QTNF3, GBP2,
RHBDF1, ITGBL1, PTGS2, SMPDL3A, CSPG4, CCN2, ASPA, PAPPA, VCAM1, RGS16, ITGA5, ZFP36, CLCF1, SHC4, AGTR1, TNMD, SOX17, RSPO3, TGM1, TNFSF11, LIMS2, CLU, TRIM16, CH25H, S100G,
CAVIN4, IL1RN, NR4A1, MNDA, SLCO4A1, FST, CAVIN3, HAS2, CCL20, EGFL6, OLR1, GPR176, AMOTL2, FAT4, GHR, CASP4, PRR5, GLRX, PHLDA1, CD200, CRYAB, PDLIM4, F2R, NES, CSRP1,
LURAP1L, MYO1C, NRP1, RGCC, MEF2C, IGF1, RCAN1, MSC, ESM1, KRT18, BAG2, JUNB, NUAK2, ATP8B1, MAFF, SHROOM4, PDGFRL, DNAJB4, MYLK, LHFPL6, HBEGF, ABI3BP, LMOD1, SDC4, TSKU,
TIMP3, FMN1, SPRY4, PLEKHF1, SMIM3, MSRB3, ID3, COQ10B, GREM1, SYDE1, VGLL3, CXCL14, ACTG2, FXYD1, FOXC2, KCTD12, PRSS23, HP, CCDC68, UAP1, MFAP5, F3, SERPING1
